Gene list: LJP009 PC3 24H-BI-2536-0.12
Species: Homo sapiens
Database: Enrichr library LINCS L1000 Chem Pert
Set type: genes differentially expressed after treatment with a drug or compound
Resource: https://clue.io/

Up-regulated or higher (29):
ADAT1, ATP6V1C1, BBX, CD55, CLIC5, CSGALNACT1, CYCS, CYP1B1, EFNA1, ELANE, FOXJ3, FYB1, GUCY1A1, H2BC8, HSPA2, IKZF1, MTUS1, PON2, PSD3, PTGER4, RAPGEF5, SH3YL1, SHC1, SLC12A2, SLC26A2,
SLC5A3, SNX13, TCFL5, TSPYL5

Down-regulated or lower (26):
ACTA2, AKR1C1, AKR1C2, BPHL, CALD1, CCND1, CD74, ELN, FXYD6, GSTA1, HLA-B, HLA-DPA1, IFI30, IGF1R, IGFBP3, IGHD, IGHM, IGKC, IGL, JCHAIN, MYH11, NSG1, RGS13, SERPINE1, TAGLN,
YTHDF1
